Gene set: CATG00000089639.1-ASO_G0223811_04-DEGs
Species: Homo sapiens
Database: Enrichr library FANTOM6 lncRNA KD DEGs
Set type: genes differentially expressed after knockdown, knockout, mutation or overexpression of the named gene
Resource: https://fantom.gsc.riken.jp/6/

Up-regulated or higher (58):
RNF145, ZNF528, SLC3A2, AFF1, SAAL1, ZNF232, FOXL2NB, SGIP1, DCUN1D2, GCLC, PHLDA3, FAM180A, BCLAF1, GDF15, WHAMM, ZNF583, GIN1, KIFC2, CCNG1, HMOX1, PRKY, SUGCT, BTG2, TXNRD1, RPSAP52,
POGLUT1, NMRAL2P, TTC17, LOC100128398, SLC7A11, APCDD1L-DT, TRIM16L, LINC02762, ZNF542P, ZNF578, ECEL1P2, CSF1, LNCTAM34A, TIGAR, ZNF560, LOC100419928, NTN4, LRIF1, LINC00664, HSBP1L1, ZSCAN18, SLC35E3, RRAGB, MIR3189, ZNF107,
LINC03011, ZNF528-AS1, FABP4, INKA2, NT5C3A, ZNF677, NKAPL, TYMSOS

Down-regulated or lower (24):
- ANLN (anillin, actin binding protein)
- B9D1 (B9 domain containing 1)
- C10orf143 (chromosome 10 open reading frame 143)
- CAPN2 (calpain 2)
- CLEC3B (C-type lectin domain family 3 member B)
- CMAS (cytidine monophosphate N-acetylneuraminic acid synthetase)
- CTHRC1 (collagen triple helix repeat containing 1)
- EGR1 (early growth response 1)
- GDAP1 (ganglioside induced differentiation associated protein 1)
- HMGCS1 (3-hydroxy-3-methylglutaryl-CoA synthase 1)
- IFT80 (intraflagellar transport 80)
- IPO8 (importin 8)
- ITGA4 (integrin subunit alpha 4)
- KIF2A (kinesin family member 2A)
- LGALS3 (galectin 3)
- LTN1 (listerin E3 ubiquitin protein ligase 1)
- SLC7A14 (solute carrier family 7 member 14)
- TBC1D15 (TBC1 domain family member 15)
- TCF7 (transcription factor 7)
- TDRD7 (tudor domain containing 7)
- TMEM168 (transmembrane protein 168)
- TMEM87B (transmembrane protein 87B)
- WDHD1 (WD repeat and HMG-box DNA binding protein 1)
- ZNF280C (zinc finger protein 280C)
